# Cingulate (Layer 5 And 6), Somatosensory (Layer 5), And Basolateral Amygdala Pyramidal Neuron Gene Module 2 PMID19638972

Organism: Homo sapiens
Source: Enrichr library HDSigDB Human 2021
Set type: gene signatures collected for Huntington's disease research
Resource: https://www.hdinhd.org/

Genes (141):
GOLGA4, DAG1, PIN1, ZNHIT1, PECR, DECR2, FECH, NUBP2, UFC1, GRWD1, ATP9A, ATG10, DCTN3, TMEM234, DEGS1, TRIM3, COPS7A, NLK, DDI2, TPTEP2-CSNK1E, IARS2, MKRN4P, SFRP2, MED19, SSU72,
DRC3, ZSWIM7, BUB3, ZDHHC7, MFF, CACFD1, ILRUN, SMAP1, CFL1, SMIM7, RAB24, PANK3, WWOX, BICD1, ZNF644, WDR74, GIPC1, MEF2A, POMP, MAF1, CD47, NFU1, POLR1C, SEC23A, RNPS1,
SEPTIN6, RANGAP1, THTPA, CLDND1, SAE1, KIF3B, ERGIC1, SUMO2, POLR2E, ZFAND3, MKRN1, RAB18, PSMD13, DHRS7B, COASY, MED27, COPS4, IPO5, MAP1LC3B, LDB1, CFAP20, EEF1A2, BDH1, CPD, ENOPH1,
ABCC5, MED8, NICN1, HK1, CSNK2B, TOLLIP, OAZ1, SUMO3, EHMT2, PPP5C, NTRK3, SF3B5, RPL22, TXN2, TP53BP1, MRPL37, TTC14, PES1, UBE2N, MPHOSPH8, MAP1LC3B2, FYTTD1, GORASP2, ARPC1A, PDIA6,
CBR4, COA3, SLC3A2, NOL11, HERPUD1, DAPK3, PPP3CB, SURF4, CSNK1E, PRKAG2, SLC33A1, CIPC, TSR3, ATG101, NAPB, UBE2NL, CSNK1D, CLSTN2, RPL5, BTRC, CNPY3, NDUFS5, MUL1, DESI2, NAXE,
EHBP1, GUCY1B1, SGK1, ELOC, ARL8A, CAND1, BECN1, SELENOS, PUF60, DDX54, CHTOP, IER3IP1, RABGGTA, SLC35B1, MLF2, ORMDL3

Study: PMID:19638972
